Organism: Homo sapiens
Source: Harmonizome dataset LINCS L1000 CMAP Signatures of Differentially Expressed Genes for Small Molecules
Set type: small molecule perturbation
Association: gene-small molecule associations by differential expression of gene following small molecule perturbation
Measurement: gene expression by L1000 assay

Increased expression (62):
1060P11.3 ADD3 ADGRG6 AEBP1 ANXA6 ARHGEF40 ATG3 BHLHE41 CCDC92 CCND2 CD200 CD9 CD99 CDH1 CDKN1B COL10A1 COL11A1 COL15A1 COL5A1 COL5A2 CPVL CXCL3 DAPK1 DLK1 DNM1
ERLIN2 GSTM3 IGFBP5 KRT19 LGALS3 MAGEA3 MAGEA6 MATN2 MMP12 MTUS1 MYO5C NBPF10 PAN2 PDE4DIP PEG3 PFKP PHLDA1 PIP5K1B PLAT PLOD2 PLPBP PLXNC1 PNMA8A PRNP PTHLH
RAB11FIP1 RBBP8 RRAGD SCML1 SDC2 SLC1A4 SPARC SRC ST6GALNAC2 TCEAL2 TIAM1 VIM

Decreased expression (54):
ADAMTS1, ADH1B, AMPD3, ATP2B4, AZGP1, BCL6, BDNF, BPIFA1, C1R, C1S, CFB, CHAC1, CHI3L1, CLNS1A, CP, CXCL12, EPAS1, FABP5, FGG, FMO2, GRIA2, HGD, HLA-DQA1, ID1, ID2,
IGFBP2, IGHM, IGKV1-5, IGKV4-1, IGLJ3, JCHAIN, LAP3, MAP4K4, MGLL, MT1E, MT1X, MYCBP, NNMT, POLD4, PTGIS, PTGS1, QDPR, RHOB, SCG5, SEL1L3, SEMA4C, SFTPB, SLC1A3, SLC5A6, STARD7,
TFPI2, TRIM22, WEE1, YTHDF1

Gene list: BRD-K84091085_-666_HEPG2_6.0_h_10.0_um
